Gene set: Down-regulated Genes In DCLK3<WT> Vs DCLK3<K543M> Overexpressing Neurons GSE104091
Species: Mus musculus
Database: Enrichr library HDSigDB Mouse 2021
Study: GSE104091
Set type: gene signatures collected for Huntington's disease research
Resource: https://www.hdinhd.org/

Genes (11):
- Alpl (alkaline phosphatase, liver/bone/kidney)
- Ankdd1a (ankyrin repeat and death domain containing 1A)
- Chchd3 (coiled-coil-helix-coiled-coil-helix domain containing 3)
- Entpd2 (ectonucleoside triphosphate diphosphohydrolase 2)
- Krt19 (keratin 19)
- Mvk (mevalonate kinase)
- Nrtn (neurturin)
- Ntsr1 (neurotensin receptor 1)
- Slc16a3 (solute carrier family 16 (monocarboxylic acid transporters), member 3)
- Spint1 (serine protease inhibitor, Kunitz type 1)
- Tmem269 (transmembrane protein 269)
